# PLOD3

Organism: Homo sapiens
Source: Harmonizome dataset CM4AI KOLF21J CRISPRi Gene Perturbation Atlas
Set type: gene perturbation
Association: gene-gene perturbation associations by differential expression of gene A following perturbation of gene B
Measurement: gene expression by RNA-seq

procollagen-lysine, 2-oxoglutarate 5-dioxygenase 3. The protein encoded by this gene is a membrane-bound homodimeric enzyme that is localized to the cisternae of the rough endoplasmic reticulum. The enzyme (cofactors iron and ascorbate) catalyzes the hydroxylation of lysyl residues in collagen-like peptides. The resultant hydroxylysyl groups are attachment sites for carbohydrates in collagen and thus are critical for the stability of intermolecular crosslinks. Some patients with Ehlers-Danlos syndrome type VIB have deficiencies in lysyl hydroxylase activity. [provided by RefSeq, Jul 2008] (NCBI Entrez Gene Database, 8985)

Increased expression (194):
ARHGAP20, GATA1, RSPH10B, KCNJ1, PAX7, EXOC3L4, CAMK2A, SLAMF6, SLC10A6, CYSLTR1, KRT222, PKP1, PGAM4, SDSL, ITGA11, SLCO2B1, BNIP5, VEGFD, NPIPA8, TBPL2, SLC10A5, STEAP4, PDYN, SKOR1, PGBDF,
IL22RA1, XAF1, CTRC, SLC26A9, UCN, SRMS, CRYAA, ABHD16B, EPB42, C9orf152, GNAT3, OTUD6A, MYOM3, SLC30A4, ASB10, HMX3, SLC28A2, PAX2, CLEC5A, CEP295NL, MS4A15, KLRC3, CD6, SLC6A19, GPR85,
PCDHGC5, PRG4, ZNF705D, TSPAN1, ADRB1, GPR35, HBG2, SPATA46, DIPK1C, TEX55, MUCL3, LY6S, OR56B2, OR9H1, TARM1, RGS21, MS4A6E, NRN1, ATP6V1B1, RAET1E, RAET1G, TAS2R31, PRKAG3, CD300LG, GGT5,
PTPRC, TRIM60, IL3, GDF10, KLRF2, FAP, LOC128125816, STAP1, NOG, ACKR2, SCN3A, ADGRF1, GLTPD2, WFDC1, RNF224, SLC6A17, CLCA2, TDRD15, POU2AF1, SCML4, CDHR5, CALML5, NIM1K, CEBPE, SERPINB11,
PCDHGB1, NGB, CMTM5, ZMYND10, PDCD1, PRSS57, CRYBB2, DRD2, CHAT, CHI3L1, TEX12, KLK2, TBX1, IL9R, HHLA2, ACADL, ITGB7, PSG8, SH2D1B, CD180, CCDC87, GPR142, PDZRN4, LY96, SPNS3,
TGM6, DNAH8, ST18, C10orf90, P2RX2, STOML3, CHI3L2, SLC4A9, GMNC, UGT3A2, ZSCAN10, JAK2, DNAJC27, PGM2L1, NEFM, BSCL2, REPS1, FGF8, FAM86B1, PCNX2, USP45, URB1, SCUBE2, P4HTM, NDRG4,
MCM5, ZNF785, ADAT2, YTHDF1, HTR1B, SPON2, KRTAP4-7, SF3B5, EBF1, CATSPER2, ATP2C1, CACNA1H, AQP1, CIB4, EIF4E1B, BRD3, GARIN6, COMMD1, POLR1G, RAD1, MCC, MGAT2, MRM3, ASB16, PLEKHM3,
NSG2, IGF1R, SLC41A3, URM1, FAM47E, SHC4, ABCB11, CPLX1, CORO6, TRIM31, TEX15, BID, ALG5, SERINC1, PNMA8B, TAFA5, RCL1, HMGA1, CNTNAP3

Decreased expression (94):
FGF18, METAP1, WBP4, CACNA2D4, SLC14A1, B3GNT9, LRRC63, HTR6, APOBEC3G, ENPP3, PRR16, ATM, LDAH, CEACAM8, PSD2, DEFB131B, PRRT1B, CFAP97D2, FAM107A, TRAPPC3L, CD68, SHCBP1L, SLC15A5, CASP4, SIX3,
OR2AT4, DAND5, CST4, BHMT, KRT17, DYDC1, MZB1, SLC6A13, HSD17B13, HJV, SNX3, EOLA1, CELSR1, PPP2R1B, CRKL, ELP6, PFKFB4, CCDC163, EPOP, VCX, VWC2L, ZSCAN16, PDHA1, MZT2B, ZNHIT1,
UBALD2, ZC3H4, KANSL2, TMED9, AKT1S1, IKZF3, PRB2, SF3A1, PRMT9, MAP6, GEN1, KIF15, GABRA1, LHX8, PCBP4, AP1S1, IQGAP1, ZNF746, POMGNT1, RERGL, ARFIP2, MAP3K20, GGTA1, DCUN1D5, SHROOM3,
TMEM196, DDHD1, ZNF486, QKI, COL7A1, MRPS2, SUPT3H, NID2, KPNA2, TBX15, SHD, TAF1B, CR1, AR, RAD51AP2, ZNF521, SNTN, SHISA7, UTP23
